Organism: Homo sapiens
Source: Enrichr library RNAseq Automatic GEO Signatures Human
Set type: genes differentially expressed between conditions of a GEO RNA-seq study

Up-regulated or higher (250):
SON, DYNC1H1, CDKN1A, POLR2A, MRTFB, SLC7A8, FOXRED2, ADNP, ZFP36L1, CAPZB, MTCL2, PRPF8, MTATP6P1, UBR4, NKX3-1, OAS1, WNT7B, GNAS, NPRL3, BCL9L, PTPN12, LDOC1, RIPOR1, PLAGL2, PXN,
PABPC1, CLSTN1, MT-CYB, PROSER1, DUSP4, FKBP5, SF1, GSE1, DYNLL2, EGFR, TP53I11, MOB3A, PTPRF, PSME4, PLOD1, DBNDD1, RAPH1, NHSL3, CXCL16, PEG10, SP6, SUFU, PRKACA, HSP90AA1, PFKFB3,
ATXN2L, UBE2H, RAB1B, ATP1A1, OAS3, P4HB, MT-ND6, FOXP4, PIP5K1C, TPP1, BAZ2A, MT-ND4, ATP2A2, MYADM, SLC7A1, CTDNEP1, HNRNPUL2, CBL, PABIR2, GDF15, MBD6, SLC35C1, EIF5B, SRRM2, ENTPD2,
CHAMP1, RAB7A, CNOT6, OASL, TSLIG3B, PGC, TOP1, GPI, WASF2, POM121, R3HDM1, PCBP2, JUN, SLC35A4, BCL9, SKI, NFIX, KDM3A, RIGI, PRR12, PTPN23, MKI67, QSER1, PRRC2C, NXPH4,
GATAD2B, ARF3, SP2, HMOX1, ZBED3, PATL1, DHCR24, SRRM1, CMIP, ALDOA, KMT2E, TTYH3, SLC9A1, HK2, KDELR1, OAZ2, FOXJ2, USB1, SLC16A3, HERC3, MGLL, LRP1, NCOA6, BCORL1, HIPK2,
ANP32B, HNRNPUL2-BSCL2, KMT2D, SLC45A3, ADGRL1, MT-ND2, TAF15, AP2B1, EPB41L1, DIAPH1, BTG2, RPRD2, KMT2A, SAMD4B, KDM6B, ARID1A, ISG15, RAB6B, ATF3, TSKU, SELENON, NFAT5, BRPF3, MTND2P28, MAP4,
MDC1, HIP1, GANAB, OSBP, WNK1, ZFHX3, KHDRBS1, RFX7, CDH1, MLXIP, B4GALT1, CHMP4B, UBA1, VAT1, BRD4, ABHD2, TIMP2, USP14, ZFAND3, CCNK, ZMIZ1, SF3A1, MKNK2, AHNAK, HERC5,
SBK1, SRCAP, FYCO1, MT-ND5, PPARD, NFIC, WIZ, PIK3CB, SERINC2, HNRNPA3, ERC1, SCAMP4, MT-ND1, SLC25A23, ZNF385A, PACS1, DLGAP4, SREBF2, SYT7, MT-ND4L, S100A11, DDIT4, SMG7, POGZ, YLPM1,
TRIM14, KHSRP, STXBP1, ATN1, CREBBP, EPHX1, AAK1, IFIT1, PRAF2, MEX3A, CREB3L2, SEC16A, MYH9, KRT8, RAB11B, NOTCH3, IGF1R, ABCC1, RTL8A, PLBD2, MT-ATP8, HNRNPD, SEC63, POM121C, GNB1,
CAMTA2, CELSR2, EP300, TRRAP, HSPA5, TP53INP2, NDRG1, MT2A, SF3B4, NAV1, UBE2V1, TAOK3, ANKRD52, RTN3, MT-CO1, ATF7, CCNI, IFI6, CUX1, MT-ATP6, EFNB2, PRRC2A, SPEN, PCGF2, SEZ6L2

Down-regulated or lower (250):
TADA1, CYCS, CLK1, RP1-34B20.21, NRSN1, CENPK, USP15, EXOSC8, NDUFB1, H2BC11, H3C1, UQCC2, H2BC4, NABP1, CCNE2, ZFAND6, PIF1, PLEKHG4, H2AC13, CCNL2, PARPBP, TXLNGY, PDCD10, TMEM126B, ZNF627,
WDR74, CAPZA2, H4C3, ZNF354B, THAP5, RIMS1, ZNF121, CCNL1, TMEM38B, AHSA2P, NUDT12, ZMYM1, PLCG2, UGT2B17, STARD4, PDCD6, MRPL50, NSUN5P1, TAF1D, CPNE3, H3C15, CKS1B, SMIM30, H2BC13, CDKN3,
ABHD10, CENPQ, TAF9, H2BC12L, MMAB, YEATS4, H4C1, RPS6, H3C13, CIAO2A, TIPRL, H4C11, PRPF39, LYPLA1, ATP5MK, H2BC7, CBX3, ARMC1, RFC3, MARCHF7, RIMBP3C, ETFRF1, RPL21, NMD3, COMMD8,
C1D, SVIP, H2AC12, H3C10, ASNSD1, H2BC15, TMEM267, MAGT1, SCML1, TTK, LTN1, IDI1, TMEM107, TEX30, DBF4, TRIM59, PILRB, H2AC11, GULP1, ATP5ME, KATNBL1, HMMR, GOLGA8B, UBE2T, LIN7C,
SMG1P3, H2BC26, PPIL1, RNF138, DMAC1, HERC2P2, GOLT1B, H4C2, H3C2, DDX11, BUB3, KNTC1, HSPA13, TSNAX, DDX5, H2BC5, CEP152, H2AC17, FBXL5, H2BC14, H2AC6, CEP44, PRELID3B, RPS3A, SLC35A5,
BARD1, SRP9, HNRNPH1, TIA1, ATP5PB, TRIQK, NUF2, H2AC4, IL17RB, H2AC21, BET1, H4C5, H2BC21, H3C14, INSIG1, CCNB1, MRPL42, DNA2, RP11-488L18.4, CDK1, DCTN6, INPPL1, TRUB1, COX7B, NEK7,
RAD51AP1, PCNA, NEK2, GOLGA8A, PPEF2, RPL9, TPT1, PTGFR, DEPDC1, PPIA, MTHFD2L, ZNF124, H4C8, NPIPA1, PCLAF, G2E3, RPL17, SELENOT, VMA21, RBMX, SACK1A, ZFAND1, H1-4, STAG3L5P, CALM2,
TCEAL8, LACTB2, OGT, TTC6, PBK, GGH, CKS2, MYNN, PHB2, ATP5MF, NIPSNAP3A, SCOC, H1-2, TFPI, NSMCE4A, SMG1P1, COMMD3, CCNA2, SUB1, HIGD1A, RPS18, SMIM19, ZBED11, CPT1B, SYT4,
H4C15, WASH5P, NSL1, H1-5, RABGGTB, ETNK1, CCDC14, PRMT3, FIGNL1, PPFIA2, RPL22L1, RSRP1, PRDX3, H2AC20, RPS15A, TRAPPC13, RSL24D1, BBS10, BAGE2, SNRPG, ECT2, COMMD10, ZNF680, ADD3, H2BC17,
RBIS, MAD2L1, H2AC14, MRPS33, MDH1, GMFB, PLLP, FAM216A, RPA3, EIF4A2, CRBN, H4C16, BAG2, H4C14, TROAP, CCNB2, COXFA4, PRKACB, EEF1E1, ZNF300, TIMM8B, CSKMT, H2BC18, H2BC12, LRRC75A

Set: Spop Confers Intrinsic Bet GSE88872 1
Study: GSE88872
